Genes Up-Regulated In Microglial Cells Of zQ175DN Vs WT PMID32681824
Mus musculus, Enrichr library HDSigDB Mouse 2021

Study: PMID:32681824
Set type: gene signatures collected for Huntington's disease research
Resource: https://www.hdinhd.org/

Genes (48):
Cdh8, Adgrb3, Rbfox1, Nlgn1, Nrxn3, Magi2, Sgcz, Dlg2, Phactr1, Tenm2, Nrg3, Cntnap2, Robo1, Lrp1b, Opcml, Robo2, Lrrtm4, Tmcc3, Lrrc4c, Kcnd2, Ank3, Pcdh9, Ank2, Ntm, Cadm2,
Lrrc7, Ptprd, Ctnna2, Fgf14, Dcc, Gria1, Csmd1, Negr1, Nrg1, Lsamp, Syt1, Grm7, Kcnip4, Lrfn5, Mdga2, Il1rapl1, Ctnnd2, Nrxn1, Rora, Grid2, Nkain2, Cdh18, Fgf12
